# LAD1

Organism: Homo sapiens
Source: CM4AI KOLF21J CRISPRi Gene Perturbation Atlas, Harmonizome

Up-regulated genes (189):
SYNPO2, IL36R, HSPB9, PAX7, APOA5, SLC6A13, MEIG1, PTP4A1, IL21R, TMPRSS11A, JAG1, CYP2J2, BLMH, CHRFAM7A, TMEM196, MLANA, PCDHGA11, ARGFX, ZNF596, FIBIN, GLUD2, AQP3, ARHGAP30, KRTAP13-4, TPPP2,
SLC26A1, EGR3, PATE2, SLC52A1, TPT1, MYCL, HTR2A, VIM, FOXN4, TMPPE, PPT2, ERVW-1, SVEP1, CXorf58, RNF39, BSCL2, GJB3, GPR149, P2RY2, TSPAN32, IGFBP7, ASCL3, CHI3L1, DLX3, CELA3B,
AVPR1A, APOBEC3A, AKR7L, S100Z, AP1M1, LILRB3, SLC61A1, BPIFB1, FOSB, SLC35E4, CTSO, UCP1, BIRC3, OR10A2, GPRASP3, BMP3, GALNT7, GM2A, VSIR, TMC2, CYSLTR1, MYL3, SPINK6, INPP5A, ZNF12,
UBL3, C2orf78, RUFY4, CHKA, ZNF324B, SLC35D3, PCDHGA3, ASB5, C10orf105, SLITRK4, RORA, PCDHGB1, LCN12, NEU4, CLEC2A, C1QTNF9, COMMD1, CD8A, CRYBB2, OAS2, ADRA2A, VWC2L, CDSN, DDN, FMO1,
C19orf12, NDP, SPINT4, SLC5A1, CLEC4G, ANKRD55, MYL10, GNA15, PPP1R2B, FOXO4, PRRT4, TM4SF20, DEPDC1B, TRIM7, DNTT, ADAMTSL5, PRR18, NDUFC1, ANXA8, MCUB, DNAJB7, CBLN2, SPMIP9, MTMR9, PRC1,
CPED1, FXYD2, SLC28A2, DDX53, NPAP1, FNDC8, HCFC2, CNOT2, LKAAEAR1, HLF, ASB12, OR8D4, CRYBB3, NR5A1, TCERG1, GK3, ABHD17A, CHAT, PTPN12, KASH5, MSX1, CACNA1S, RLN1, ALX4, ICAM2,
EVI2A, DROSHA, MAEL, PAX6, USP26, C7orf57, PLAU, PCDHB11, LENEP, TTC9B, ENPP6, RBM15B, SCNN1G, UGT3A2, CTDNEP1, C6orf118, ERICH3, FLT3LG, RHOXF2, TRPV5, IGLL1, CA5B, SLC2A7, ETV3L, DAW1,
KLRF2, LMOD2, GREM1, RAB35, KRT15, GDF9, RPA4, CX3CR1, GGT5, POTEF, LGALS2, GNA14, COL5A2, MYO1G
